CPC014 HT29 6H-BRD-K19220233-10.0
Homo sapiens, Enrichr library LINCS L1000 Chem Pert

Set type: genes differentially expressed after treatment with a drug or compound
Resource: https://clue.io/

Up-regulated or higher (57):
ADAM17, AGER, AKT2, ALDOB, ANXA2P1, AP2B1, APOA1, APOBEC3A, APOBEC3B, ARHGAP19, ATP6V0A1, ATXN2L, AURKA, BBIP1, CAPN10, CAPN9, CBLB, CD44, CLOCK, CLU, COCH, COPZ1, CYP1A2, DICER1, DPT,
DYNC1LI2, EID1, EIF4G2, ERAL1, F3, GRK6, HAX1, HBB, HLA-G, HNRNPA3, HUS1, ID4, IER3IP1, IFNW1, IGF2R, IL22RA1, INF2, ING1, KCTD7, LDOC1, LGR4, MIA2, NEU2, NR3C1, NR3C2,
OR2B2, PPP2R5D, RADX, TCF12, TGFB2, UTP14A, ZNF512B

Down-regulated or lower (160):
COL9A2, SGCB, HROB, ATP8B4, COPZ2, EED, AURKA, ALOX12, TWF2, CASP3, ACAT1, CNIH1, DCAF8, DSP, HLTF, DHRS2, ABCF1, CYBB, ASMT, TMCO1, CBR3, CRYZL1, DMAC2L, IGL, FLNB,
STAT5B, ARHGAP32, GNA12, FKBP4, AKAP13, MELK, RPN1, KIF14, BACH1, KLHL21, MAP2K5, PSME2, PVRIG, BIN3-IT1, DEGS1, HSP90AB1, SLC25A14, GABRA4, GPX7, ICAM1, FUCA1, PLAAT1, PCM1, COPS7A, GUCA1A,
NNT, TP53BP1, BAD, OXA1L, AICDA, ARHGAP44, ANXA5, GADD45A, AUH, CCT8, ADCY10, CDH1, SCP2, ELK4, GJB1, ADAM10, HIF1AN, TIMP2, STAT3, JMJD6, SESN1, PHGDH, HTR3B, ANKRD55, PRR15L,
ELAC1, EDNRB, CYP4A11, SMNDC1, PSMD10, SKIC2, HAND2, BNIP3L, CTRL, ABCA5, GABRE, METRN, DNALI1, CYP7B1, DEPDC5, EGFR, ARHGAP25, DNAJA3, SMIM2, DAG1, HTATSF1, ANGPTL2, JADE2, EVL, PSPH,
RHOV, CCNT2, CCN2, ALX3, PAXBP1, ASB1, CCHCR1, HS3ST1, GOSR2, CD84, AGRP, EIF2B1, CCL5, MNAT1, HLA-G, COL8A1, AP1M2, ABCD2, HDAC6, CYP27B1, HOXD10, FKSG49, EDA, CPOX, CHD3,
PSMD2, CHI3L1, CPSF1, SPAG7, FOXH1, LPGAT1, CTSD, RFX5, PTK2B, INPP1, HFE, H4C5, FTCD, CREBBP, TASOR2, P4HTM, TOMM70, ADAM22, CALCA, RALA, CHIC2, CYLD, GK, C6orf62, CDKN1C,
CD180, SOX11, FUBP3, GRB10, DCLK2, EML3, IL6, IFNA2, HSPH1, ARL1
